Gene set: LJP005 HEPG2 24H-AS-601245-10
Species: Homo sapiens
Database: Enrichr library LINCS L1000 Chem Pert
Set type: genes differentially expressed after treatment with a drug or compound
Resource: https://clue.io/

Up-regulated or higher (118):
- PER2 (period circadian regulator 2)
- TRD (T cell receptor delta locus)
- EXPH5 (exophilin 5)
- KCNAB1 (potassium voltage-gated channel subfamily A regulatory beta subunit 1)
- TRIB2 (tribbles pseudokinase 2)
- TIMP3 (TIMP metallopeptidase inhibitor 3)
- IGFBP3 (insulin like growth factor binding protein 3)
- AMFR (autocrine motility factor receptor)
- CCN1 (cellular communication network factor 1)
- ROBO1 (roundabout guidance receptor 1)
- CEACAM6 (CEA cell adhesion molecule 6)
- CPM (carboxypeptidase M)
- ASPN (asporin)
- S100A9 (S100 calcium binding protein A9)
- ARL4C (ARF like GTPase 4C)
- MAOA (monoamine oxidase A)
- CD52 (CD52 molecule)
- LCN2 (lipocalin 2)
- GCLC (glutamate-cysteine ligase catalytic subunit)
- MS4A1 (membrane spanning 4-domains A1)
- OSBPL1A (oxysterol binding protein like 1A)
- CD9 (CD9 molecule)
- TPSB2 (tryptase beta 2)
- PALLD (palladin, cytoskeletal associated protein)
- SEMA3C (semaphorin 3C)
- IFITM1 (interferon induced transmembrane protein 1)
- ANXA1 (annexin A1)
- MMP9 (matrix metallopeptidase 9)
- ACKR3 (atypical chemokine receptor 3)
- HSD17B6 (hydroxysteroid 17-beta dehydrogenase 6)
- TSPAN7 (tetraspanin 7)
- PDGFD (platelet derived growth factor D)
- SERPINF1 (serpin family F member 1)
- CILP (cartilage intermediate layer protein)
- KCNJ2 (potassium inwardly rectifying channel subfamily J member 2)
- IL7R (interleukin 7 receptor)
- CLC (Charcot-Leyden crystal galectin)
- EFEMP1 (EGF-like fibulin extracellular matrix protein 1)
- EPHX1 (epoxide hydrolase 1)
- TPSAB1 (tryptase alpha/beta 1)
- FHL1 (four and a half LIM domains 1)
- RRAGD (Ras related GTP binding D)
- S100A8 (S100 calcium binding protein A8)
- KRT4 (keratin 4)
- CLEC7A (C-type lectin domain containing 7A)
- TMEM45A (transmembrane protein 45A)
- EPAS1 (endothelial PAS domain protein 1)
- KRT5 (keratin 5)
- STC1 (stanniocalcin 1)
- TARP (TCR gamma alternate reading frame protein)
- MT1E (metallothionein 1E)
- TUSC3 (tumor suppressor candidate 3)
- GATAD1 (GATA zinc finger domain containing 1)
- C5AR1 (complement C5a receptor 1)
- CAST (calpastatin)
- TGFA (transforming growth factor alpha)
- TRBC1 (T cell receptor beta constant 1)
- CES1 (carboxylesterase 1)
- CSTA (cystatin A)
- PRTN3 (proteinase 3)
- SPINT2 (serine peptidase inhibitor, Kunitz type 2)
- VTCN1 (V-set domain containing T cell activation inhibitor 1)
- ADGRF5 (adhesion G protein-coupled receptor F5)
- MGP (matrix Gla protein)
- IFI6 (interferon alpha inducible protein 6)
- RARRES1 (retinoic acid receptor responder 1)
- SERPINA1 (serpin family A member 1)
- CDC50B (cell division cycle 50 P4-ATPase accessory subunit B)
- TFPI2 (tissue factor pathway inhibitor 2)
- CXCL13 (C-X-C motif chemokine ligand 13)
- IRF6 (interferon regulatory factor 6)
- CD3D (CD3 delta subunit of T-cell receptor complex)
- ANGPTL2 (angiopoietin like 2)
- CEP70 (centrosomal protein 70)
- CCL19 (C-C motif chemokine ligand 19)
- MAFB (MAF bZIP transcription factor B)
- CITED2 (Cbp/p300 interacting transactivator with ED-rich tail 2)
- TYROBP (transmembrane immune signaling adaptor TYROBP)
- OLFM4 (olfactomedin 4)
- ISG15 (ISG15 ubiquitin like modifier)
- CFD (complement factor D)
- TRDV3 (T cell receptor delta variable 3)
- CRISP3 (cysteine rich secretory protein 3)
- EGR1 (early growth response 1)
- ZNF91 (zinc finger protein 91)
- ST3GAL5 (ST3 beta-galactoside alpha-2,3-sialyltransferase 5)
- IGFBP7 (insulin like growth factor binding protein 7)
- GPNMB (glycoprotein nmb)
- NIBAN1 (niban apoptosis regulator 1)
- TMSB15A (thymosin beta 15A)
- FHOD3 (formin homology 2 domain containing 3)
- SSBP2 (single stranded DNA binding protein 2)
- ALDH1A3 (aldehyde dehydrogenase 1 family member A3)
- PRKAR2B (protein kinase cAMP-dependent type II regulatory subunit beta)
- SLC39A8 (solute carrier family 39 member 8)
- CYP4B1 (cytochrome P450 family 4 subfamily B member 1)
- SULF1 (sulfatase 1)
- FOSB (FosB proto-oncogene, AP-1 transcription factor subunit)
- MT1X (metallothionein 1X)
- DMXL2 (Dmx like 2)
- NEBL (nebulette)
- ADAMDEC1 (ADAM like decysin 1)
- FOS (Fos proto-oncogene, AP-1 transcription factor subunit)
- HDAC9 (histone deacetylase 9)
- SCPEP1 (serine carboxypeptidase 1)
- IDS (iduronate 2-sulfatase)
- CAV1 (caveolin 1)
- SPARCL1 (SPARC like 1)
- CYP27B1 (cytochrome P450 family 27 subfamily B member 1)
- COL11A1 (collagen type XI alpha 1 chain)
- PARM1 (prostate androgen-regulated mucin-like protein 1)
- RAB31 (RAB31, member RAS oncogene family)
- ELANE (elastase, neutrophil expressed)
- AZU1 (azurocidin 1)
- PLN (phospholamban)
- CSRP2 (cysteine and glycine rich protein 2)
- RGS5 (regulator of G protein signaling 5)
- XIST (X inactive specific transcript)

Down-regulated or lower (34):
DDX3Y TSPAN8 PSMD3 SLC16A3 TOP2A FABP5 CLTA ASCC3 LASP1 VCP RPL36AL MRPL12 NUP62 POLE2 PSMG1 SOX9 SEPTIN9 TXLNA SPP1 HMGCS1 XBP1 CLTC TFF1 TYMS DAG1
DHRS2 TIMM9 TRAPPC3 SMCO4 GRB7 ERBB2 PIP4K2B TM4SF1 TMEM97
